Gene set: GSE248858 1 V 3 TCPOBOP MOUSE
Species: Mus musculus
Database: Enrichr library RummaGEO DrugPerturbations 2025
Study: GSE248858
Set type: genes differentially expressed after treatment with a drug or compound
Resource: https://rummageo.com/

Up-regulated or higher (1091):
Msl3 Serpina6 Adss1 Ywhah Vti1b Dpys Agt Arap2 Lancl2 Gcc2 Tcf12 Smc2 Mad1l1 Psmg1 Igf1r Decr1 Galnt2 Acad11 Psmb7 Fez2 Sdha Ube2l3 Slc37a3 Bahd1 Ywhaq
Grn Itga1 Rhoa Pcbp2 Cct4 Nmt1 Nudc Esco1 Nmt2 Usp16 Sdhd Macir Chchd3 Mesp2 Laptm4a Dpyd Heatr3 Tmem70 Pygb Nono Eef1a1 Ctnnd1 Slc25a46 Cab39l Psap
Pdxdc1 Vdac1 Dcaf6 Slc24a3 Jkamp Il6st Gcsh H3-3A Twsg1 Pkp4 Idh1 Itgb1 Slc22a5 Gsto1 Tgm2 Rdh14 Wee1 Nfe2l1 Gpx7 Nt5e Atp6v1a Nfib Cct8 Cpn2 Dhfr
Ado Smc4 Sec23a Cggbp1 Uqcrfs1 Slc35f5 Dmgdh Josd1 Asb3 Gspt1 Smpd2 Pla2g12b Gm2a Rdh10 Nceh1 Ndufb9 Gpr155 Bckdhb Dock8 Ckap2 Pepd Bcap31 Iqgap1 Alg14 Map4k3
Esyt3 Mob4 Lman2 Psma1 Ywhab Gadd45b Polr3g Tor1aip1 Pabpc1 Zcchc17 Dnajc30 Cand1 Dpm3 Wif1 Glce Thoc3 Eif5b P4hb Ctcf Tgds Wdr36 Tslp Sypl1 Emc10 Tpk1
Arpc3 Aco1 Lclat1 Ppp1r9b Slc34a2 Cxcl9 Reep1 Angptl3 Gjb2 Ifnar2 Slc67a1 Rpl3 Dstn Golim4 Rab2a Rac1 Cox15 Iqgap2 Sptlc2 Atg3 Smpdl3a Anp32b Fzd8 Sardh Rdx
Prdx1 Pef1 Pigh Otud6b Mrpl46 Sulf2 Dlg1 Sar1b Tns3 Cdc20 Anxa6 Ormdl3 Fam107b As3mt Cct5 Lpgat1 Psma6 Sri Pla2g15 Ptgr2 Slc25a5 Cd82 Abhd3 Cdo1 Atp5f1e
Opa1 Wdr45b Psma5 Psmc3 Slc31a1 Por Pgk1 Ppic Hpd Fdx1 Adamts9 Pdlim1 Tapt1 Echdc1 Ccnb1 Tlcd4 Slc6a9 Arpp19 Gdi2 Eif3f Ilf2 Cmtm3 Tomm6 Fads1 Eif4g2
Chic1 Agl Arl5a Oma1 Sqor Cacul1 Ly6e Amfr Pde3b Tenm3 Mcmbp Smim12 Tm9sf2 Pter Paip2 Lcn2 Marchf6 Azin1 Gatad1 Acbd6 Smim10l1 Nucb1 Elf1 Hsd17b10 Elovl2
Txndc12 Nadk Hibch Maip1 Mfhas1 Unc119b Rgn Ybx3 Nnt Hpgd Mpp1 Clasp2 Smim7 Pmpcb Atp5pf Pon1 Cpz Slc25a20 Syngr2 Apoc3 Syt1 Pigf Calm2 Atp5f1c Naa50
Pcbd1 Txnrd2 Cetn3 Adam9 Tbck Crls1 Chmp5 Gnb1 Rab3ip Pals1 Zdhhc6 Rnf170 Nampt Usp12 Emc2 Scn8a Ncald Tff1 Acer2 Chmp2b Ppt1 Atxn7l3b Ak3 Adamdec1 Nostrin
Dusp16 Pccb Dolk Ndufa2 Snap29 St6galnac2 Exoc3 Serinc5 Apoh Wls St6gal1 Dse Zc2hc1a Uhrf2 Cnih4 Armcx1 Adgrl2 Ccni Hsdl2 Ythdf2 Zyg11b Zc3hav1 Hnrnpab Pank1 Ckap5
Exoc5 Cfap36 Glrx3 Mrpl48 Ube2z Maob Gas1 Psma2 Bnip3 Ndufb5 Il15 Ipo7 Bbox1 Tead1 Acaa2 Atl2 Ddx3x Fam3c Map2k4 Ipo11 Ndufb3 Maea Cyfip1 Pink1 Tmem123
Mrpl27 Timm8a1 Hs2st1 Fitm2 Epha7 Ei24 Tmem135 Pcyt1b Itgb5 Dnaja2 Sptlc1 Smad2 Rbbp9 Psmb10 Nrg1 Hrg Sumf1 Prkacb Wdr7 Cops4 Washc3 Lratd1 Ppp3r1 Zhx1 Mgst3 Phlpp1
Gpx1 Ttc39b Slc31a2 Nhlrc3 Nudt19 Rnf128 Trak2 Slbp Snx7 Itm2b Gdf15 Hsd17b4 Nedd9 Parp1 Nfu1 Tspo Pros1 Orai1 Chst14 Prdm14 Sybu Nfe2l3 Itm2a Aph1a Gna14
Dnaja3 St3gal6 Kdm1b Acp1 Fnta Dhrs7 Isg15 Wwp1 B4gat1 Ndufs1 Aass Vps35 Smoc1 Cdc50b Atg5 Isoc1 Fetub Ndufc1 Galnt15 Mthfd1 Fam120a Glg1 Ccnd1 Kpna4 Nup205
Tfcp2l1 Mrps28 Pggt1b Prkar2a Rarres1 Mrpl15 Prlr Adam17 Prpf38a H2az2 Pla2g12a Mtap Psme2 Etfb Agmo Mccc2 Tceal1 Ndufa10 Sft2d2 Ssr2 Rab10 Mmadhc Wasl Fbxo4 Mmut
Tmem185a Zdhhc9 Dbt Lipa Mapk1 Ptp4a2 Apoa2 Ccdc47 Apmap Hebp1 Gtf3c4 Nfia Gc Tnfrsf11b Tmem168 Tmbim6 Stau2 Cox7a2 Lgals9 Sgpp2 S100a10 Cbx3 Itprid2 Setx Cpped1
Arhgap11a Atg10 Snx3 Cct7 Hmgcl Adamts1 Bpnt2 Uqcrc2 Sugt1 Suz12 Pgrmc1 Mrps14 Atr Bdh1 Cmpk2 Eif3m St3gal1 Slc23a2 Fabp2 Gpalpp1 Atxn10 F10 Slc3a2 Mrps21 Cox17
Grb2 BOD1L1 Lrrc59 Cep70 Opa3 Kif16b Cadm1 Dera Cct2 Abcc3 Pkp1 Serpind1 Rarb Slc27a4 Extl3 P2rx4 Hunk Dad1 Snx12 Mdh2 Klf13 Tmx2 Rps11 Clta Tnfaip1
Hao2 Emc6 Tollip Snx9 Tceanc2 Itm2c Mrm2 Msrb1 Cacybp Arl4c Ndrg1 Xrcc6 Chmp4b Ech1 Adk Sesn3 Zdhhc21 Sgpl1 Atp5mc3 Cpq Gcdh Itga9 Nectin3 Aifm1 Lamtor4
Lrba Psmc6 Rab22a Bche Ube3c Golph3 Atg7 Grsf1 Cpt2 Pdlim5 Larp1b Hsd17b2 Calm1 Gne Ywhae Gstt1 Top2a Mphosph10 Hpgds Vnn1 Efcab14 Hsd11b1 Tmem164 Mxi1 Polr2m
Pheta1 Dld Myl12b Nipal1 M6pr Dynlt3 Lsm10 Psmd10 Il18bp Cfi Apof Pbrm1 Inhba Pygo1 Dnajc14 Gadd45a Psmd1 Cux2 Ap2b1 Dop1b Wbp1l Bsdc1 Selenow Sdc3 Rnf130
Prnp Dnajc10 Rpl7l1 Tex264 Txn1 Stim2 Btd Ahr Clpb Cmpk1 Aig1 Nipal3 Mrpl32 Tpr Samd9l Slc38a10 Chchd4 Cps1 Adh5 Cdv3 Mnat1 Papss2 Siva1 Eif4e3 Grpel1
Galnt1 Gzf1 Tapbp Fem1b Mdh1 Cd36 Pex3 Malsu1 Anxa1 Alg5 B2m Snx10 Tmem87b Fmo2 Ndufv2 Mrps23 Dtx3l Vldlr Atp5f1b Acadl Slc6a5 Hmgcs2 Gfm1 Ankrd12 Pals2
Fmnl2 Fam20b Nr1d2 Cfb Ptdss1 Ube2r2 Kng1 Mospd2 Tmem205 Tmem59 Pgrmc2 Suv39h1 Ctsl Vcp Dapk2 Ptpn4 Mpc1 Lipc Cd81 Herpud2 Pitrm1 Sult1a1 Btbd1 Slc25a16 Pigk
Nln Tusc3 Prg4 Pex7 Zdhhc5 Cd68 Ppp3ca Pola1 Dars1 Emc3 Sdc2 Psmd12 Fuca1 Asah2 Mki67 Lims1 Il1rn Gucy1a1 Iyd Qtman Ppp1r15b Src Ccl5 Alkbh5 Prep
Tm4sf1 Cmbl Vps29 Ube2d3 Chp1 Arpc4 Hif1a Tmem220 Ppp2r3a RNASET2 Hmgn5 Pus10 Rigi Trim24 Psmb1 Slmap Rpl30 Gypc Tmem115 Mpv17l Skp1 Eif2b1 Iars2 Tor4a Cisd1
Gpcpd1 Ptcd2 Suclg2 Rnf139 Sp4 Hnrnpc Tsn Fndc5 Csnk1a1 Nedd4 Reep3 Dars2 Bag5 Mmp19 Aplp2 Atrn Gga2 Npc2 Rragc Gfra1 Tefm Ipo5 Chchd2 Ppp1r11 Fkbp9
Tm2d1 Lrrc14b Slc13a2 Idh2 Txndc17 Ghitm Agpat5 Alb Rhobtb3 Hacd1 Stx7 Hexb Dntt Arl5b Abcd2 Slc40a1 Enpp1 Tut4 Serbp1 Psmd14 Myo9a Pdzk1 Bphl Csnk1g3 Smpd3
Crip2 Rhog Tm6sf2 Svbp Slc16a7 Exosc8 Ralgps2 Siae Txndc16 Ndufab1 Cds2 Pigx S100a1 Ppa1 Cox7b Cab39 Ndufa9 Hacl1 Dgat2 Trappc13 Serinc3 Ehd4 Pank3 Ikbke Smc6
Psmc2 Adgrg2 Fzd9 Dipk2b Hmgn1 Batf Mapre2 Rgs3 Cct3 Kif5b Cped1 Irf8 Ccng1 Glb1 Abhd2 Naaladl2 Serpinc1 Prdx3 Glod4 Cldnd1 Pls1 Ddost Upp2 Nsa2 Apom
Tmed10 Mbl2 Usp25 Slc37a1 Aspm Gpd1l Mat1a Csgalnact1 Tm2d2 Tomm70a Cap1 Sae1 Tnfsf12 Ccn4 Emc4 Ankfy1 Setd4 Rhbdd2 Fmo1 Klhl25 Tmem53 Tmem37 Slc39a8 Nudcd3 Psen1
Ctsb Ndfip1 Sec61b Samd8 Tcf7l2 Lamp5 Man1a Pik3cb Slc16a12 Nebl Pno1 Utp6 Evl Akr1d1 Hibadh Abhd6 Hars1 Agtpbp1 Enpep Rbm12 Socs6 Ehhadh Vdac2 A1bg Sod2
Nr3c1 Maco1 Rabif Psmd7 Taok1 Zfp706 Aspa Ube2g1 Ttc3 Esd Pttg1ip Antxr2 Cltc Axl Cbr1 Ginm1 Atp5pb Plg Fig4 Mttp Anpep Psmb4 Prdx2 Ccser2 Abcd3
Abat Cth Leprot Etfa Rbp1 Dgcr2 Cox6b1 Ykt6 Eapp Abcc4 Myo18a Adra1d Gabarapl2 Hrk Coa6 Calu Dennd4c Parva Eci1 Ilrun Plekhf2 Tmem50a Supt4a Lrrc24 Cyba
Rpe Elob Slc16a5 Cers6 Sub1 Igf1 Gltp Amigo2 Rpa3 Selenop Smc3 Ndufa5 Capn7 Stim1 Dynll1 Ddx10 Msra Ube2a Sephs2 Gpbp1 Tmpo Pcsk6 Fzd4 Stat1 Suclg1
Sh3yl1 Rbbp7 Setd3 Irf7 Gzma Galk2 Ctsd Hspa4 Parp14 Ugp2 Ncapg2 Snx4 Csrp3 Tmtc2 Melk Gnai3 Fbxl5 Ggh Mob1a Nrg4 Cd302 Tm9sf4 Tmod3 Dpp4 Chmp1b
Il34 Reps2 Cwc15 Endod1 Coa3 Colec12 Tyrobp Rrm2 St13 Prps1 Polr2b Lypla1 Rnf13 Hspd1 Procr Rab5b Sod1 Tent5a Vapb Mpc2 Lamtor1 Tcaf1 Akr1a1 Gmpr2 Sdhc
St3gal5 Tcn2 Sec24a Diaph3 Cops5 Lamp1 Asb18 EIF2S3 Dync1i2 Ammecr1l Tc2n Pcca Tmtc4 Rfk Adipor1 Bloc1s5 Mrpl34 Ttc38 Lmbrd1 Jazf1 Pomp Rtn4 Ppm1a Stbd1 Hadhb
Bsg Katna1 Il2rb Hspa9 Otc Armc1 Acss3 Alas1 Pcna Dctpp1 Elovl1 Itfg1 Uqcc1 Frk Ect2 Fbxo34 Actr3 Phf3 Ebag9 Klhl33 Nbdy Cyb5a Kdg4 Sipa1l2 Pah
Hnrnpf Pgm1 Sucla2 Agxt2 Neo1 Rab43 Naa35 Sorcs3 Slc46a1 Zfp106 Atp5pd Rcn2 Abcd1 Pemt Cdx4 KIAA0825 ADH1C Fut8 Cd86 Mmp24 Yif1a Psmb6 Cenpe Frmd4a Pcyox1
Ptgr3 Ptgfrn Gosr2 Serpinf1 Tstd2 Prkag2 Pnp Cox7c Tmx1 Pls3 Cd47 Erap1 Crebl2 Snx2 Lect2 Pitpnc1 Tapbpl Snx25 Nop10 Park7 Suox Ugt3a1 Cenpf Chmp2a Hadh
Atp5f1a Klhl1 Gng12 Mrpl41 Mfsd1 Camsap2 Rtn3 Commd1 Depdc7 Scamp2 Prdx5 Slc27a5 Dsg2 Rab7 Dkc1

Down-regulated or lower (529):
Aatk, Abca2, Abca4, Abca7, Abcd4, Ablim3, Acsf2, Adamts10, Adat1, Adh4, Adora1, Ago4, Airim, Akap8l, Alg10, Als2cl, Ampd2, Ang, Ankrd39, Ankrd52, Anks3, Ankzf1, Ap1g2, Ap4m1, Ap5z1,
Araf, Arap1, Arfip2, Arhgap32, Arhgap39, Arhgef1, Arhgef18, Arhgef37, Arid3b, Arrb2, Arrdc2, Arsa, Asap3, Aspscr1, Atat1, Atf6b, Atxn2l, Atxn7l1, Atxn7l2, B3gnt8, B4galt3, Bahcc1, Baz2b, Bcl9, Bcl9l,
Bicra, Bmp1, Bnip5, C6, C8a, Cabyr, Cad, Cadm4, Calcoco1, Capn11, Capn15, Capn8, Carmil2, Cars1, Ccdc154, Ccdc157, Ccdc9, Cdc23, Cdc42bpb, Cdca7, Cdk10, Cdk16, Cdk5, Cdk9, Cela1,
Cep131, Cep164, Ces4a, Cfap100, Cgn, Chadl, Chdh, Cherp, Chka, Chkb, Chpf2, Chrd, Cic, Cimap1b, Cimip2b, Ciz1, Clcn6, Clic3, Clk2, Cnbd2, Cntrl, Col13a1, Col27a1, Col7a1, Cops7b,
Cpa6, Cplx1, Cpsf1, Cpsf7, Crebzf, Crtc2, Crtc3, Cspg5, Csrnp2, Ctxn1, Cxxc1, Cyp2u1, Cyp7b1, Dalrd3, Dapk1, Ddc, Ddi2, Ddx23, Ddx27, Dennd6b, Dguok, Dhrs11, Dlgap4, Dna2, Dnajb5,
Dnase1, Dnhd1, Dnmt3a, Dnmt3b, Dot1l, Dph7, Dpm1, Dpp9, Dpy19l3, Drc10, Dstyk, Dtx3, Dus3l, Dvl3, Dxo, E4f1, Echdc2, Efcab8, Efna3, Egfr, Elovl3, Elp6, Eme2, Eml3, Endov,
Eno3, Eps15l1, Eps8l2, Ewsr1, Fam193b, Fam222a, Fam228a, Fam228b, Fancg, Fbrs, Fbxl12, Fbxl6, Fbxw5, Fgfr4, Fhip2b, Flywch1, Fmn2, Fndc4, Frey1, Fuz, Fxr2, Gabrr1, Gadd45g, Gapdhs, Garin5a,
Gcgr, Gcn1, Gga3, Galt, Gigyf1, Gja10, Glb1l, Gpaa1, Gpr137, Gprc5d, Grina, Gripap1, Gse1, Gtf2ird1, Gtf3c2, Gtse1, Haus5, Hc, Ppox, Hdac3, Hdac6, Hdgfl2, Hectd2, Hip1r, Hnf1b,
Hoxd11, Hsd17b8, Hsd3b7, Hsf4, Idh3g, Ift172, Ighmbp2, Ihh, Ikzf4, Il22ra1, Inpp4a, Inpp5b, Inpp5k, Inppl1, Irf2bpl, Irf6, Itga5, Itih3, Josd2, Kank1, Kat6b, Katnb1, Kcnc3, Kctd15, Kdm2a,
Kdm3b, Klf17, Klhdc7a, Lad1, Lama3, Leng8, Letmd1, Lgals8, Lmbr1l, Lmntd1, Madd, Bap1, Mamdc4, Man2c1, Map3k21, Map4k2, Mapk15, Mapre3, Mark2, Mars1, Mast1, Mast2, Mau2, Mbd6, Mcm10,
Mdn1, Med12, Med15, Med24, Mef2b, Mettl17, Mettl6, Mfsd2b, Mideas, Mief2, Mif4gd, Mink1, Mknk1, Mlh3, Mlst8, Mnt, Mocs1, MORC2, Mphosph6, Mpp4, Mprip, Mroh1, Mms19, Mthfsd, Mturn,
Mtx3, Muc6, Mybl2, Mycn, Myef2, Myg1, Myo1e, Myrf, Nbeal2, Ndor1, Ndst2, Nipsnap2, Nmb, Nodal, Notum, Nox4, Noxa1, Nphp3, Npr2, Nr2e1, Nrbp2, Nsmf, Ntn3, Nudt22, Nup42,
Nup85, Id3, Otud5, Pabpn1, Palm, Parp2, Parp3, Paxx, Pcbp4, Pcgf2, Pcnx3, Pcsk7, Pcyt2, Pde4c, Pdilt, Pgs1, Phf12, Phlda2, Pick1, Pidd1, Pigo, Pim1, Pitx3, Pkdrej, Pla2g4b,
Plcb3, Pnkd, Pnkp, Pnpla7, Porcn, Pou6f1, Ppard, Ppfia1, Ppfibp2, Ppp1r14a, Ppp1r3c, Ppp2r5d, Ppp6r2, Prex1, Prickle3, Prokr2, Proser3, Prpf38b, Prr14, Prr22, Prss53, Psen2, Psma4, R3hdml, Rab11fip4,
Rab36, RABL2B, Rad54l2, Rad9a, Ranbp10, Rasgrp2, Rbm28, Pan2, Recql5, Rell2, REN, Reps1, Rexo1, Rgl2, Rgl3, Rgp1, Rgs9, Rhot2, Ripor3, Rmc1, Rnf111, Rnf126, Rnf181, Rnf44, Rps6kb2,
Rrp1b, Rsad1, Rtel1, Rtl9, Rtp3, Rusc2, Samd1, Sars2, Saxo4, Sbno2, Scara5, Scgb1a1, Sdr9c7, Secisbp2, Selp, Sema5b, Senp3, Serpina12, Serpina9, Setd1a, Sftpd, Shank3, Sharpin, Sirt4, Sirt6,
Sirt7, Six5, Skic2, Slc12a5, Slc27a3, Slc30a10, Slc30a2, Slc39a2, Slc66a2, Slc9a5, Smad3, Smad7, Smarcd1, Smarcd3, Smug1, Snapc4, Snapin, Snrnp70, Snrpa, Snx32, Son, Spaca6, Spen, Sppl2b, Srms,
Srrm2, Srrm4, Srrt, Srsf6, Steap3, Stk25, Stk36, Stk38, Stk4, Stra8, Stx1b, Stx2, Sugp2, Supt5, Syngap1, Szt2, Tab1, Tada1, Tafazzin, Tardbp, Tars2, Tbc1d30, Tbce, Tcf7l1, Tcf7l2,
Tchp, Terf2, Tfe3, Thpo, Thrap3, Tiam1, Tiam2, Timm9, Tinf2, Tlcd5, Tle2, Tmem116, Tmem130, Tmem132d, Tmem150a, Tmem268, Tmem63c, Tmod4, Tmx4, Tnk2, Tnnc2, Tnpo2, Tomm34, Tomm40l, Tpgs2,
Traf7, Trappc14, Trim41, Trmt1, Trmu, Ttc39c, Ttc6, Ttll3, Tube1, Tubgcp3, Tubgcp6, U2af2, Ube2o, Ubp1, Uckl1, Ulk3, Unk, Unkl, Usb1, Usp19, Vps16, Vps52, Vps72, Vtcn1, Wdr19,
Wdr24, Wdr90, Wdr91, Wdr97, Whamm, Wipi1, Wnk4, XNDC1N, Xpo6, Ypel3, Zbtb7b, Zbtb7c, Zer1, Zfat, Zfhx2, Zfp346, Zfp354a, Zfp414, Zfp507, Zfp598, Zfp628, Zfp692, Zfp740, Zmiz1, ZNF384,
ZNF839, Znrf1, Zswim4, Zswim8
